Silenced gene: SMTN
Species: Homo sapiens
Database: CM4AI KOLF21J CRISPRi Gene Perturbation Atlas, Harmonizome

Up-regulated genes (242):
A1CF, ACLY, ACTA2, ACTG1, ACTL6B, ACTR3C, ADAT3, ADRA1B, AGBL4, AKAP14, AKAP3, AKR1B15, AKR7A2, ALOX12B, ANKK1, ANKRD53, ANKRD63, APOBEC4, AQP4, ARMC12, ARRDC2, ASB9, ATP10B, ATP1A4, ATP5MGL,
ATXN7L2, AZIN2, BHLHA9, C10orf53, C10orf90, C1QTNF12, C20orf144, C3, C8orf48, CARD9, CATIP, CCDC92, CDC20B, CDCA3, CEACAM8, CEP19, CFAP184, CFAP73, CFLAR, CFP, CHRFAM7A, CIMAP1D, CITED1, CKM, CLEC6A,
CORO6, CYBA, CYP2E1, CYS1, DCAF12L1, DCLK3, DDHD1, DEFB131B, DENND6B, DHRS12, DHRS2, DNASE1L2, DND1, DRC5, DRICH1, DUXA, DYNLL1, EHF, EIF4E1B, EMP1, EOLA1, EVI2A, EXOC3L4, EXTL2, FAIM2,
FAM107A, FAM161B, FAM221B, FAM43A, FAU, FKBP6, FNDC1, FRMPD1, G6PC1, GABRG1, GALNT11, GALNTL5, GATA3, GBX1, GJA4, GLIPR1L1, GOLGA6B, GPR149, GPR17, GPR22, GSC2, GTF2B, HCLS1, HCRTR2, HIGD1C,
HNF1A, HRG, HYAL3, ICAM4, IDO2, IFI6, IFIT1B, IFNLR1, IL15, IMPG2, INO80D, IRF4, IRX3, ITGA1, ITPKC, IZUMO1, KCNF1, KCNH3, KCNN4, KCNU1, KIFC2, LARS1, LGSN, LMX1B, LOC122526780,
LRRC42, LRRC46, LTBP2, MAGIX, MC1R, MEIS1, MGP, MINDY4B, MLC1, MMRN2, MRGBP, MT1A, MYEOV, MYL10, MZB1, NDUFAF8, NIM1K, NKAIN3, NKIRAS2, NOTCH2NLB, NPIPB9, NR1I3, OR2A12, OR52H1, OR52N5,
OR9Q1, OSTN, OTOF, P2RY11, PABPC1L2B, PADI3, PARP10, PCDH12, PCDHGB5, PDK4, PIK3IP1, PLAAT4, PLGLB1, PLIN1, POSTN, PPP1R3A, PRDM1, PRSS21, PSKH2, PTGS2, RAD21L1, RBM6, RFPL2, RGPD6, RGS14,
RGS8, RHOXF2, RNLS, ROPN1B, ROPN1L, RSPH10B, RSPH10B2, RSU1, S100A1, SCG2, SCRT1, SERPINA11, SERPINA12, SIGLEC11, SIX2, SKIC8, SLC12A8, SLC17A8, SLC22A1, SLC22A25, SLC22A6, SLC22A8, SLC28A1, SLC35D3, SLC39A2,
SLC45A2, SMARCB1, SMIM31, SMPD3, SP140, SPATA31H1, SPINK1, SPINK13, SRSF7, STRC, TBC1D16, TBX1, TCIRG1, TEX12, TEX19, TEX35, TFEC, TMEM156, TMEM82, TNFRSF18, TNFRSF1B, TNFSF11, TNFSF15, TPBGL, TSSK6,
TTC36, TTLL13, UNC45B, UPF1, VCX3A, VKORC1L1, VSX2, WFDC6, WNT3A, WT1, YBEY, YPEL4, YY2, ZC3H4, ZFP3, ZNF132, ZNHIT3
